Organism: Homo sapiens
Source: Harmonizome dataset LINCS L1000 CMAP Signatures of Differentially Expressed Genes for Small Molecules
Set type: small molecule perturbation
Association: gene-small molecule associations by differential expression of gene following small molecule perturbation
Measurement: gene expression by L1000 assay

Increased expression (64):
- 1060P11.3
- ADRB2 (adrenoceptor beta 2)
- AEBP1 (AE binding protein 1)
- ARHGAP29 (Rho GTPase activating protein 29)
- CAVIN1 (caveolae associated protein 1)
- CCN1 (cellular communication network factor 1)
- CDKN1A (cyclin dependent kinase inhibitor 1A)
- CLGN (calmegin)
- CNN3 (calponin 3)
- DDB2 (damage specific DNA binding protein 2)
- DUSP14 (dual specificity phosphatase 14)
- EGR1 (early growth response 1)
- EIF4G1 (eukaryotic translation initiation factor 4 gamma 1)
- EMP1 (epithelial membrane protein 1)
- FAS (Fas cell surface death receptor)
- FHL2 (four and a half LIM domains 2)
- FOLR1 (folate receptor alpha)
- FOSB (FosB proto-oncogene, AP-1 transcription factor subunit)
- FOSL1 (FOS like 1, AP-1 transcription factor subunit)
- GADD45A (growth arrest and DNA damage inducible alpha)
- GAL (galanin and GMAP prepropeptide)
- GAS6 (growth arrest specific 6)
- H1-2 (H1.2 linker histone, cluster member)
- H2AC6 (H2A clustered histone 6)
- H2BC12 (H2B clustered histone 12)
- H2BC12L (H2B clustered histone 12 like)
- H2BC5 (H2B clustered histone 5)
- H2BC6 (H2B clustered histone 6)
- H2BC7 (H2B clustered histone 7)
- H2BC9 (H2B clustered histone 9)
- HMOX1 (heme oxygenase 1)
- HSPA4L (heat shock protein family A (Hsp70) member 4 like)
- IER3 (immediate early response 3)
- IGF1R (insulin like growth factor 1 receptor)
- IGKC (immunoglobulin kappa constant)
- IGL (immunoglobulin lambda locus)
- LAMC2 (laminin subunit gamma 2)
- LGALS3 (galectin 3)
- MAOB (monoamine oxidase B)
- MAPKAPK2 (MAPK activated protein kinase 2)
- MT1E (metallothionein 1E)
- PDLIM5 (PDZ and LIM domain 5)
- PIP (prolactin induced protein)
- PMAIP1 (phorbol-12-myristate-13-acetate-induced protein 1)
- RGS2 (regulator of G protein signaling 2)
- RUBCNL (rubicon like autophagy enhancer)
- SERPINB5 (serpin family B member 5)
- SERTAD2 (SERTA domain containing 2)
- SESN1 (sestrin 1)
- SLC20A1 (solute carrier family 20 member 1)
- SLC35A3 (solute carrier family 35 member A3)
- SNAI2 (snail family transcriptional repressor 2)
- SOCS2 (suppressor of cytokine signaling 2)
- TCF4 (transcription factor 4)
- TGFBI (transforming growth factor beta induced)
- TGFBR3 (transforming growth factor beta receptor 3)
- TMEM158 (transmembrane protein 158)
- TOMM20 (translocase of outer mitochondrial membrane 20)
- TRIP6 (thyroid hormone receptor interactor 6)
- UGCG (UDP-glucose ceramide glucosyltransferase)
- YTHDF1 (YTH N6-methyladenosine RNA binding protein F1)
- ZMAT3 (zinc finger matrin-type 3)
- ZNF652 (zinc finger protein 652)
- ZW10 (zw10 kinetochore protein)

Decreased expression (45):
SPTSSA, BBLN, TUBA1A, TNS3, SYNGR1, VCAN, NQO1, KIT, BNIP3, UBE2A, KCNJ2, PGM1, HMGA2, STXBP2, ANK3, RAB13, EFEMP1, ZMYND8, RARRES1, LAPTM4B, LGALS3BP, G6PD, NRP1, UBE2C, WWTR1,
S100A7, TNNT1, PGD, WNT5A, GNAS, CCL5, LAMB1, MLLT11, HSPA1A, GLRX, TOP2A, ERBB3, PLTP, PAM, EPHX1, COL5A2, NISCH, SPARC, CDK1, ID4

Gene list: BRD-K70511574_sunitinib_A375_24_h_3.33_um
